Gene list: CDH1 siRNA 48 hrs GSE53668 mcf7:235
Species: Homo sapiens
Database: Enrichr library MCF7 Perturbations from GEO
Study: GSE53668
Set type: genes differentially expressed in MCF7 cells after a perturbation
Resource: http://www.ncbi.nlm.nih.gov/geo/

Up-regulated or higher (273):
RPS16, INTS13, ARMCX3, PGAM1, EEF1A1P9, MGST1, RPL30, NRAS, ANXA2P2, SNHG1, BASP1, FTH1P5, DSP, HMGB1, RPS25, LINC00052, HIGD2A, HNRNPA1P10, PPP1CC, NDUFB5, TPT1, RPL12, SLC44A1, MAL2, KPNA2,
TMEM106C, HARS2, CYP51A1, RPS20, GPI, PPA1, RPL36AL, DCLRE1B, ARMCX1, MT-ND4, FABP5, IARS2, SNRPE, PABPC3, ARL4A, EID1, NTAQ1, TMSB4X, ANP32E, EEF1A1, UBB, TMSB10, PABIR2, LARP1, HNRNPA2B1,
TMEM14A, TUBA1A, DCAF6, MT-ATP6, SPTSSA, FKBP9, CRYZ, SLC16A6, TUBD1, HMGN2, KRT18, SLC19A2, SET, MRPL3, USP32P2, TDP2, RPL24, PRR13, GON7, DDB2, RPL13A, HINT1, BRIP1, HMGN3, COX7C,
TPBG, YWHAG, MGME1, RPL36A, AMD1, RPSA, EEF2, H4C3, NAA50, SNHG19, TMEM14B, ADNP, SMNDC1, RPL32, POP5, RPS3A, PRR11, SEPHS2, KYNU, UQCRB, RPL21, WDR82, RPS29, HNRNPH1, TBCA,
PRKAR1A, WAC-AS1, NICOL1, LGALS1, IGF1R, PNMA1, MEST, USP32, PPP3CA, SFN, H3P6, RAP2C, PTGES3, UBC, UBE2V1, ANKRD50, MSMB, GCSHP5, ISOC1, PRMT6, ATP2B1, NUCKS1, CMC1, RDX, TUBA1C,
PCNA, NHERF1, CTR9, MAGED1, H2AC6, EPS8, MRFAP1, HNRNPA0, RBMX, WDR54, CETN3, PABPC4, GGCT, DEK, NDUFB1, DBI, SH3BGRL, RPS6KB1, ANP32A, H2BC12, MRPL11, UHRF1, XPOT, ZNF367, MIR21,
NAP1L1, RPS18, TUBB, EEIG2, C2orf69, RAB6A, INTS2, DCPH1, MT-CO2, RPA3, MRPL36, SNHG6, UBR7, GPX4, RWDD3, RASGRP1, GGH, HMGB2, GAPDH, H2BC5, GTF3C6, PCBP1, RHOBTB3, SRP9, CALM1,
MRPS21, PCLAF, RPL37A, CHSY1, CRNDE, MIR1244-3, MRPL50, TOP1, NDUFS5, NDUFC1, RPL7L1, SKA2, LDOC1, METAP1, SACK1B, RPS26, TUBA1B, ROBO1, COX7B, LYSET, MZT2A, RXRA, KCTD3, HNRNPA1L2, OPHN1,
CHAC2, CEACAM6, IRX3, SHLD2, RPL18AP3, RPL4, H2AZ1, RPL41, LMNB1, KPNB1, MT1HL1, ARMCX6, LRP11, SMIM15, RAD21, ATP6V1A, CCNC, RPS21, ACTB, IDH1, WWP1, PSMA4, LXN, ZNG1A, HMCN1,
COX5A, IMP3, AMZ2, NUP107, PIR, MTCH2, NME1-NME2, HNRNPUL1, ATP5ME, ANP32B, TOP2B, H2BC9, UBP1, PABPC1, HEXB, CBX1, RPL7A, CYB561, PTMA, NDUFB6, PDCL3P4, FAM217B, PLK2, LINC01003, RPLP0P6,
RPS27A, ZFP36L2, GATA3, MRPL15, SRSF1, ZFP36L1, UBA52, SNRPF, GNG5, HMGN1, GFRA1, SCD, SNHG8, THOC7, RAP1A, RPS13, DHX32, RPL23A, SRSF11, PTMAP5, BAMBI, MTHFD1, LSM6

Down-regulated or lower (327):
CDH1, POMP, ATP6V1E1, SETD1B, SCUBE2, POLR3K, GLUL, MRPS23, ZFAND2A, TALDO1, EDF1, CSNK2B, ID3, HSPA1A, INSIG1, CA2, POLE3, TOMM5, CKS2, TATDN1, RAB31, TOMM6, PAIP2, COX6B1, RIOK3,
ENOPH1, SLC25A5, LYRM1, PSMB6, UGCG, MAPRE1, GNG10, S100P, RTRAF, SERINC5, ZFAS1, ARPC1A, SAP18, EEF1B2, DPF2, DYNC1I2, SYNGR2, DDX47, ATP6V1F, FAM50A, SLC25A39, TMEM258, PFDN5, PNP, IRF2BPL,
TGFBI, AHSA1, CFL1, MRPL27, PUF60, EBPL, EMC6, H2AC19, PRSS23, GSTM3, TCEAL3, HSPA1B, SUPT4H1, TM9SF2, ZSWIM6, IFI6, DNAJB6, NSA2, ARPC1B, TUFT1, MTCH1, BNIP3L, PSMC3, PIH1D1, BZW1,
XBP1, C19orf33, EIF3G, VPS29, PTP4A2, BOLA2B, TIPARP, AGR2, UQCRFS1, SAT1, CREG1, CHMP2B, FAM91A1, MYOF, SMARCD2, ATP6AP1, CAP1, WDR45B, TMBIM4, TPD52L2, AUP1, HMCES, MYC, SLC38A2, TIMP3,
SOD1, HSPB1, NDUFB4, NQO1, TMEM64, ARPC4, CDC42SE1, STIP1, EIF6, METRNL, HK1, NBPF11, EIF3CL, ISCU, IFT20, DPM1, PSMC1, KLF4, TNFRSF12A, ATP6V1G1, ITGAV, EMG1, DDOST, EMC4, DERL1,
DRG1, RAB10, SSR1, KLHDC2, LCMT1, VAMP8, S100A6, ERRFI1, RCN2, MGP, LITAF, VBP1, GLO1, SEC61B, POLR2J, SLC25A6, PGK1, TMED10, SKP1, NAGK, ID2, ROMO1, DYNLT1, ATP6V0B, EPB41L4A-AS1,
FTL, WDR83OS, CAV1, BCAP31, CAPNS1, TUBB4B, CHCHD2, DYNLT3, JTB, CXXC5, SELENOS, SETP4, PSMC5, SNRPB, NCOA3, AMIGO2, ENO1, TIGAR, NDUFAB1, SDC4, CLDN4, PSME1, RPL13AP6, PPP1CA, JUP,
SPINT2, YPEL5, RNPS1, PSMA1, PPP4C, EIF3I, NMD3, AP2S1, CDC37, UQCRH, NDUFS3, RPL27, LUZP6, SSR4, GPRC5A, MLPH, ST13, PRPF6, PGRMC1, CD81, SF3B6, SPPL2A, TPRKB, HDHD2, MAPK6,
TP53INP1, PSMD8, CAPZB, ID1, PAPSS2, LTAP1, ARPC3, S100A14, GNL3, COPS5, IDI1, UQCRQ, TSTD1, TSPAN13, PPP2CB, RPL28, CEBPB, TKT, LRRC58, MAP1LC3B, ATP5F1B, ARL6IP1, GABARAPL2, CD63, ATP6V0C,
TFF1, UBE2S, ETF1, SBDS, MRPL32, POLR2G, AAMP, RPP21, PTRHD1, ISG15, CNIH1, MT-ND3, PARK7, RNASEH2A, MYDGF, NET1, RPN1, FAM32A, PSMA6, MT-CO1, ELF3, ETFA, ELOB, SIVA1, GINM1,
STARD7, CCT2, ENSA, MORF4L1, S100A11, CYC1, MT-ND2, SRSF6, TMED9, UBQLN1, PANK3, ANAPC13, MYL12A, G6PD, SRSF9, RPL26, FIBP, GTPBP4, HSPH1, CD9, ID2B, ADRM1, CDKN1B, SYTL2, SRSF5,
FXYD3, AGR3, RBM3, EFR3A, VPS52, DAD1, FOXC1, SYPL1, OCIAD2, BRK1, ARL8B, PRMT1, DIABLO, UBE2M, C12orf57, TNFRSF21, GHITM, MKNK2, DNAJA1, NME1, NDUFB3, SELENOT, DUSP4, ANKRD39, DUSP1,
NORAD, BLOC1S2, GABARAP, GDF15, FIS1, PSMB3, CDIPT, EIF5A, HACD3, COPZ1, CDC50A, ATP6V0D1, SNHG16, ARF4, MRPL49, PICALM, EIF3B, UGDH, CDKN1A, SMIM14, TMEM208, SDCBP, RPL6, MFSD1, MOB4,
SPCS1, ERH
